BRD-K85498716
Homo sapiens, Harmonizome dataset LINCS L1000 CMAP Chemical Perturbation Consensus Signatures

Set type: small molecule perturbation
Association: gene-small molecule associations by differential expression of gene following small molecule perturbation
Measurement: gene expression by L1000 assay

Increased expression (6):
MORF4L1, FFAR2, CTRB2, PNLIPRP1, BASP1, WBP11

Decreased expression (10):
- HSPA8 (heat shock protein family A (Hsp70) member 8)
- HOOK2 (hook microtubule tethering protein 2)
- PIH1D1 (PIH1 domain containing 1)
- ABCD4 (ATP binding cassette subfamily D member 4)
- IL17RB (interleukin 17 receptor B)
- CDH12 (cadherin 12)
- GLT8D1 (glycosyltransferase 8 domain containing 1)
- PAXBP1 (PAX3 and PAX7 binding protein 1)
- PRPSAP1 (phosphoribosyl pyrophosphate synthetase associated protein 1)
- GALNT10 (polypeptide N-acetylgalactosaminyltransferase 10)
